ECHS1
Homo sapiens, Harmonizome dataset CM4AI KOLF21J CRISPRi Gene Perturbation Atlas

enoyl CoA hydratase, short chain, 1, mitochondrial. The protein encoded by this gene functions in the second step of the mitochondrial fatty acid beta-oxidation pathway. It catalyzes the hydration of 2-trans-enoyl-coenzyme A (CoA) intermediates to L-3-hydroxyacyl-CoAs. The gene product is a member of the hydratase/isomerase superfamily. It localizes to the mitochondrial matrix. Transcript variants utilizing alternative transcription initiation sites have been described in the literature. [provided by RefSeq, Jul 2008] (NCBI Entrez Gene Database, 1892)

Set type: gene perturbation
Association: gene-gene perturbation associations by differential expression of gene A following perturbation of gene B
Measurement: gene expression by RNA-seq

Increased expression (286):
ZNF284, UNC13C, DRICH1, DUSP15, LRRC55, HSD3B7, OLIG2, EFNA1, MFAP5, TNIP3, CA1, LYZL6, TCAF2, RFPL2, DEGS2, C4A, ENPP3, LY86, OR11H4, AKR7L, SERPINA11, SLC46A2, CELF6, CYP2A13, CABP4,
THAP5, DCAF4L1, RAX, ZNF467, SUSD2, DCTD, LBX2, ATP1A4, SPPL2B, AIPL1, CSNK2A3, SLC22A9, GPAT2, SPAG6, RAMP1, PCDHGA11, BTBD19, PFKFB1, CTDSP1, SLC44A4, MUC20, TRPV3, TPSD1, HCST, FSCN3,
TMEM72, RGPD4, RLN1, F2, TCP11, GNRH2, SPINK14, LRRC61, GPR101, VWC2L, ELF4, SPATA31G1, CPHXL2, LOC112694756, ARX, YPEL4, AVPR1B, STX11, TAF9B, RSPH4A, MYZAP, PROX2, TTR, GPR37L1, REP15,
TENT5C, CCDC198, CIMAP2, SPATA31H1, FAM240C, CSP2, SYT15B, C19orf85, ZNF593OS, RAMACL, TMEM272, GLYATL1B, H2BC13, JAML, RTL9, PARVG, CDKL4, ITK, VIT, LTBP2, PCDHB11, COXFA4L2, POMC, COX7A1, GPR161,
HDC, DNMT3L, NTRK2, SIX6, TMPRSS11D, BBS5, FCGR2A, CFAP52, MFRP, SHC4, VCX3B, ALG10B, RBM44, CNTFR, FAM186A, PRR18, TBX3, AWAT1, CCDC92, CD79A, SLFN11, EBF4, MIEF1, GOLGA6A, OLFML1,
ADAM7, LAIR1, C11orf16, CD52, APOC2, CLEC4C, CLEC4D, GABRR3, FIBIN, PSG3, NOX3, GAL3ST2, GFI1B, CTF1, CCL25, MR1, SMKR1, SLC13A2, POF1B, RSPH10B2, KCNS1, C11orf91, S100Z, DRD2, URAD,
CCL15, DLX3, DLX1, CTSS, CD27, RIBC2, TSPAN19, ABLIM3, KCNA7, PCDHAC2, TTC22, TEX29, TMEM255A, GDPD3, CFAP61, LYL1, BCO1, RRH, ISL1, GRIN1, P2RX3, SFRP2, KLK6, AQP12B, TBX1,
MSR1, HLA-DQA1, ITGAM, CHRDL2, PIK3R6, EPN3, NAT16, CHAD, KCNJ10, FGF16, FGF10, ZNF534, GH1, PXT1, FITM1, TMIGD2, PTGDS, ALOX15B, PTPN7, AGBL4, NPPA, OXER1, PCDHGB4, CHRFAM7A, OR51I2,
NKPD1, HSF5, TMEM215, FADS6, POU5F2, GRAPL, FRMPD1, TGM2, IGSF11, SAMD1, SOCS1, CIMAP3, USF1, IFIT2, REN, PALM3, APEH, FHIP1B, ZNF419, MED14, AGAP1, PLPPR4, CIZ1, BNC2, IMPG2,
GJC3, KIF1B, NINJ2, MROH8, SHARPIN, AGBL2, ANKRD29, USH1C, DENND6A, ZNF441, MISP3, ARFGAP2, FOXRED2, SLC22A23, BIRC2, MKLN1, ZNF571, PHGDH, PARM1, AMPH, PDCD6, CLDN12, ZFYVE26, PPCDC, MAPRE1,
LMNA, PUS1, CTSZ, RABGGTB, TMEM145, UBXN1, PRDM11, TLCD5, HMMR, B4GALT7, MOCOS, PALLD, HMGA1, DYNLT1, TOB1, ASB14, LIMS2, NAALADL1, DCLK3, KANK4, FBXO6, SLC1A2, NTF4, SUB1, GFPT1,
FDPS, NUP153, SYT1, DNAJC12, C22orf23, HMOX2, CASTOR2, ILDR1, RRN3, LSS, SPDYE2

Decreased expression (117):
- ARIH1 (ariadne RBR E3 ubiquitin protein ligase 1)
- ARMCX6 (armadillo repeat containing X-linked 6)
- ECHS1 (enoyl-CoA hydratase, short chain 1)
- CARD10 (caspase recruitment domain family member 10)
- RIN3 (Ras and Rab interactor 3)
- SLC7A5 (solute carrier family 7 member 5)
- IFIT5 (interferon induced protein with tetratricopeptide repeats 5)
- UNC5C (unc-5 netrin receptor C)
- SLC18A2 (solute carrier family 18 member A2)
- IDUA (alpha-L-iduronidase)
- TNFRSF18 (TNF receptor superfamily member 18)
- IRF4 (interferon regulatory factor 4)
- APOL6 (apolipoprotein L6)
- CYP4Z1 (cytochrome P450 family 4 subfamily Z member 1)
- FAM43B (family with sequence similarity 43 member B)
- PPEF1 (protein phosphatase with EF-hand domain 1)
- ZNF524 (zinc finger protein 524)
- CATSPERD (catsper channel auxiliary subunit delta)
- PADI4 (peptidyl arginine deiminase 4)
- ZNF517 (zinc finger protein 517)
- ARHGAP30 (Rho GTPase activating protein 30)
- SFTPB (surfactant protein B)
- BAAT (bile acid-CoA:amino acid N-acyltransferase)
- B3GALT2 (beta-1,3-galactosyltransferase 2)
- C9orf153 (chromosome 9 open reading frame 153)
- KIAA2012 (KIAA2012)
- FCRL5 (Fc receptor like 5)
- SPHK1 (sphingosine kinase 1)
- CD5 (CD5 molecule)
- MIXL1 (Mix paired-like homeobox)
- COL19A1 (collagen type XIX alpha 1 chain)
- CLNK (cytokine dependent hematopoietic cell linker)
- ADIRF (adipogenesis regulatory factor)
- ANKRD37 (ankyrin repeat domain 37)
- RAB3IL1 (RAB3A interacting protein like 1)
- LOC124903233 (uncharacterized LOC124903233)
- SERPINB4 (serpin family B member 4)
- LDLRAD2 (low density lipoprotein receptor class A domain containing 2)
- TPTE2 (transmembrane phosphoinositide 3-phosphatase and tensin homolog 2)
- UPK1A (uroplakin 1A)
- PCDH12 (protocadherin 12)
- RAG1 (recombination activating 1)
- LMNTD1 (lamin tail domain containing 1)
- ETNPPL (ethanolamine-phosphate phospho-lyase)
- PIH1D2 (PIH1 domain containing 2)
- CMTM2 (CKLF like MARVEL transmembrane domain containing 2)
- UBE2QL1 (ubiquitin conjugating enzyme E2 QL1)
- HTR3E (5-hydroxytryptamine receptor 3E)
- ZMYND12 (zinc finger MYND-type containing 12)
- KLHL11 (kelch like family member 11)
- MYCBP (MYC binding protein)
- SCX (scleraxis bHLH transcription factor)
- C19orf18 (chromosome 19 open reading frame 18)
- CBX7 (chromobox 7)
- KCTD21 (potassium channel tetramerization domain containing 21)
- COLEC11 (collectin subfamily member 11)
- INHBA (inhibin subunit beta A)
- DXO (decapping exoribonuclease)
- EARS2 (glutamyl-tRNA synthetase 2, mitochondrial)
- KIFC2 (kinesin family member C2)
- H3C1 (H3 clustered histone 1)
- PLEKHA2 (pleckstrin homology domain containing A2)
- OGDHL (oxoglutarate dehydrogenase L)
- TMF1 (TATA element modulatory factor 1)
- ANTXR2 (ANTXR cell adhesion molecule 2)
- ENTREP3 (endosomal transmembrane epsin interactor 3)
- ACAA2 (acetyl-CoA acyltransferase 2)
- SLF1 (SMC5/6 complex localization factor 1)
- MRPL3 (mitochondrial ribosomal protein L3)
- CHAC2 (ChaC glutathione specific gamma-glutamylcyclotransferase 2)
- ABHD17C (abhydrolase domain containing 17C, depalmitoylase)
- HARS2 (histidyl-tRNA synthetase 2, mitochondrial)
- ZC3HAV1L (ZC3HAV1 like)
- TPRA1 (transmembrane protein adipocyte associated 1)
- USP40 (ubiquitin specific peptidase 40)
- DTX3 (deltex E3 ubiquitin ligase 3)
- IQCC (IQ motif containing C)
- CYP7B1 (cytochrome P450 family 7 subfamily B member 1)
- GTPBP4 (GTP binding protein 4)
- RHOBTB3 (Rho related BTB domain containing 3)
- DCTN5 (dynactin subunit 5)
- CATSPERQ (catsper channel auxiliary subunit theta)
- CALCRL (calcitonin receptor like receptor)
- C2CD2 (C2 calcium dependent domain containing 2)
- RO60 (Ro60, Y RNA binding protein)
- TUBA1A (tubulin alpha 1a)
- MMGT1 (membrane magnesium transporter 1)
- KHDC4 (KH domain containing 4, pre-mRNA splicing factor)
- PIM3 (Pim-3 proto-oncogene, serine/threonine kinase)
- KIF6 (kinesin family member 6)
- RHOH (ras homolog family member H)
- XYLT1 (xylosyltransferase 1)
- ANTKMT (adenine nucleotide translocase lysine methyltransferase)
- DUSP1 (dual specificity phosphatase 1)
- CXCL3 (C-X-C motif chemokine ligand 3)
- CNOT4 (CCR4-NOT transcription complex subunit 4)
- PLXNA1 (plexin A1)
- TNNT1 (troponin T1, slow skeletal type)
- NPIPB11 (nuclear pore complex interacting protein family member B11)
- EGFL8 (EGF like domain multiple 8)
- TBC1D19 (TBC1 domain family member 19)
- MRPS31 (mitochondrial ribosomal protein S31)
- DBF4 (DBF4-CDC7 kinase regulatory subunit)
- ACTB (actin beta)
- POLG2 (DNA polymerase gamma 2, accessory subunit)
- MZT1 (mitotic spindle organizing protein 1)
- CKMT2 (creatine kinase, mitochondrial 2)
- C19orf53 (chromosome 19 open reading frame 53)
- PRSS16 (serine protease 16)
- C19orf81 (chromosome 19 open reading frame 81)
- PSMC1 (proteasome 26S subunit, ATPase 1)
- KRABD2 (KRAB domain containing 2)
- RIGI (RNA sensor RIG-I)
- C1D (C1D nuclear receptor corepressor)
- MYL9 (myosin light chain 9)
- RBSN (rabenosyn, RAB effector)
- SAR1A (secretion associated Ras related GTPase 1A)
